Organism: Homo sapiens
Source: Harmonizome dataset Carcinogenome Chemical Perturbation Carcinogenicity Signatures
Set type: small molecule perturbation
Association: gene-small molecule perturbation associations by differential expression of gene following small molecule perturbation
Measurement: gene expression by L1000 assay

Increased expression (203):
CDPF1, CNPY3, LRP10, INPP1, BLCAP, ABHD4, RFNG, DDB2, MICALL1, TUBB6, GPC1, ASCC3, ABCB6, KIFBP, P4HA2, RPS6KA1, SMAD3, TIMP2, POLD4, DUSP14, MVP, CTSL, FOXJ3, NPDC1, CCDC92,
TIAM1, IL4R, MINDY1, RALGDS, FOSL1, FDXR, GATA2, CEBPZ, PHLDA3, KEAP1, ABCC5, SQOR, IGFBP3, TIGAR, CPSF4, PLK3, ANKRA2, P4HTM, E2F2, PRKCQ, HLA-DMA, CGRRF1, TERF2IP, SKIC2, LCN2,
MTERF3, SHC1, IER3, ADGRE5, XPC, JADE2, ADGRG1, DUSP3, LIF, DHRS7, SLC35F6, MAPK13, DUSP6, APOBEC3C, MYLK, BAX, TNFSF12, EPHA2, VAT1, KHDC4, ALDH1A3, PNKP, TXNRD1, FPGS, STX1A,
TOR1A, MDM2, MLLT11, INTS3, AEN, PMAIP1, MCOLN1, RABGGTA, TRIP12, BECN1, GALE, PROCR, TRIM22, CCND3, ABCC10, CDK5RAP1, SQSTM1, SCPEP1, BYSL, GADD45A, ASCC2, UBE2A, POMGNT1, BTG2, CASC3,
PORCN, MCCC1, GBA1, GNAI1, SRC, DDR1, DYNLT3, CHD8, MICU2, TSC22D4, FSTL3, TRIM8, KLK2, LOXL1, AKR1B1, ZNF195, TRIM62, DNAJB2, KDM5A, RIN1, ERCC5, CDIP1, GSDME, DFFA, SPATA20,
ALDH7A1, APBB1, PYGB, OFD1, MMP1, UBE2Q1, CEL, TBX3, RCOR3, MAD2L1BP, ZMAT3, TRIAP1, COG4, MICAL1, ELAC2, HSD17B14, CTF1, BEST1, RELB, TNIP1, HBEGF, HDAC7, ZNF219, CES2, RPRD2,
RAP1GAP, CCND2, DGKA, MICALL2, TREM1, KANSL2, RALB, CCNL2, GRN, CHMP6, HSPBAP1, ZDHHC24, MSMB, CEMIP2, LRPAP1, ADNP, IFNG, THSD1, PARP4, LY6G6F-LY6G6D, PRKCD, GTF3C1, ADRB2, IQSEC2, BZW2,
MAPK12, ROGDI, SLC9A1, AOPEP, MEA1, MUC13, MAP7D1, KLHL36, FASN, MUTYH, FAM50A, CDC45, SARM1, COL4A5, PI4KB, GABRE, AOAH, COG7, DCTN2, TRPC4AP, GPATCH8, GCLC, ATG9A, VPS9D1, ATG2A,
ZNF79, CLPX, TP53I3

Decreased expression (250):
FGFR4, LSM6, ISOC1, PECR, FDFT1, PLK1, ZW10, HMGCR, HMGCS1, CCNB2, ALDOC, PROS1, ICAM3, PYCR1, TCTN1, CCNA2, PSRC1, RPIA, ENOPH1, PLEKHJ1, ARID5B, PKIG, STMN1, AURKB, USP6NL,
LBR, SLC5A6, SOAT2, SLC35A1, HSD17B11, PSMG1, MYC, TIMM9, RSU1, ELP4, CDC20, PCCB, CDK1, POLE2, DNAJB6, DENND2D, PEG10, HERPUD1, CHEK1, ST6GALNAC2, A1CF, E2F5, CRELD2, HADH, MAP3K4,
NGRN, MAP7, ITGB1BP1, MNAT1, MYBL2, C2CD5, PPP2R5E, PGM1, PPID, ARHGAP11A, MPHOSPH6, NDUFB6, SLC35F2, ANO3, SRD5A1, PXMP2, KDELR2, UBE2L6, MOCS2, SLC2A2, MRPL18, GATM, MAP4K4, MSRA, SCD,
TRDMT1, BIRC5, OIP5, NFIL3, TMA16, IREB2, NDUFAF7, STUB1, NIPSNAP1, GMCL1, PLS1, ELAVL2, MAT1A, ARF4, LOC124907782, COX16, ITGB3BP, AGXT, SHQ1, AHSG, USP1, TRIB3, NUCB2, CRK, MYL9,
CHKA, NDST3, NXT2, PCBD1, ZCCHC4, APOH, ITIH3, LZTFL1, PRPF38B, GNAS, APOC3, HMGA2, SNX3, CETN3, TAF9B, DHCR7, GAS2, NHP2, CCDC85B, UXT, HDAC2, TAF4B, HAT1, ZNF236, PLG,
NUP93, INCENP, ANGPTL8, KIF5A, AHSA1, BUB1, ADH6, IDI1, APOM, ADI1, AMBP, C5, TRPM3, PDIA5, VASH2, MRPS18C, PDHX, ENY2, PODXL, SERP1, HACD3, POLR1G, PPP4C, ZNF652, WDHD1,
VPS26C, BLMH, MPC1, SLC27A6, ZHX2, GRIN2A, RIDA, UGDH, RBFOX1, PDGFRL, MSMO1, PAH, GPC5, SERPINC1, ALDH8A1, POU4F2, AP3S1, HTD2, ELP5, ACTR3B, SULT2A1, EPB41L4B, UBA5, PUM3, COPB2,
PHF10, CCNC, MYOC, ITIH2, DUT, PCOLCE2, PUS7L, PFDN6, RAD51, FAM76A, CPB2, MVD, SLC30A3, REEP1, PAICS, SKA1, OSGEPL1, HEY2, VAV3, BNIP3, ZIC1, SEC13, ICE2, NR1H4, KIF18A,
SPIN2B, AGPAT5, MCTP1, CDKN3, MLLT10, RAP1GDS1, CEBPA, TUBB4A, RBMXL2, GFUS, NUS1, HS2ST1, UPB1, MED21, SGPP2, DCN, GNG3, COL2A1, SERPIND1, UBE2L3, GPR63, RFC2, LSM3, CDCA3, EBF2,
PCDHGA3, WDR18, MAGOHB, PDXDC1, CHI3L1, NFYB, SERPINA6, CFHR5, NEK4, EBAG9, P2RY6, NT5DC2, TCP1, CDC6, NRTN, SUV39H2, STK38L, GLYAT, FHL2, CAMKMT, SQLE, HNRNPM, MTFR1, PLPBP, CHRNA5

Gene list: CRCGN013_HEPG2_24H:K06
o-phenylenediamine.2hcl 1.27 um perturbation at 24 h in HEPG2 (Carcinogenome)
